# IRF2BP1

Organism: Homo sapiens
Source: CM4AI KOLF21J CRISPRi Gene Perturbation Atlas, Harmonizome

Up-regulated genes (257):
ACADL ACCSL ADCY4 ADGB ADGRE3 AKR7L ALDH8A1 AMIGO1 ANKRD37 ANKRD62 ANXA2R APBB1IP ARHGAP17 ARSG ASAH2 ATF3 BACH1 BMP8B C17orf114 C2orf72 CACNG1 CACNG2 CARD9 CCNB3 CCNI2
CD160 CFAP97D1 CHAC1 CHRM4 CHRNG CLC CLEC18B CLNK CNRIP1 COX6A2 COX7A2L CPA2 CPED1 CRB1 CRYGA CST1 CTAG2 CTLA4 CTSF CXCL14 DAND5 DCLRE1C DDX60L DGCR6 DMBX1
DMRTB1 DNAAF6 DNASE1L2 DRC5 DUSP9 EFNB1 EIF1AX EIF2AK1 ELF3 ELOB ESPNL ESR1 F2RL2 FAM167A FAM181B FAM237B FBXL22 FLG2 FLT3LG FOXE3 GADL1 GAPDHS GATA2 GATA3 GCNT2
GGPS1 GLRB GMCL2 GNGT2 GNLY GOLGA6L7 GPR162 GPX6 GSPT2 GTF2A1L GYS2 H4C13 HAL HAPLN1 HK3 HLA-G HMGB4 HS3ST5 HSCB HSPB9 HTR1B HTRA4 IDO2 IL1A IL2RB
IMPG1 INSRR IRF2BPL IRX3 ITGAL ITGAM ITLN2 KCNJ15 KCNJ8 KCNK15 KIRREL3 KISS1 KLHDC1 KLK3 KRTAP13-4 LAPTM5 LBHD1 LCN15 LHX1 LRG1 LRRK2 LRRN4 LTB4R2 LVRN MAJIN
MAMDC4 MB MBD5 MBLAC1 MCOLN1 MECR MIP MLST8 MRC1 MSX1 MYCT1 MYEOV MYH1 NEK3 NFE2 NR1H2 NUTM2D NXPH2 OCSTAMP ODAM ODF1 OPRL1 OR10AG1 OR13A1 OR1A1
OR4D1 OR6B1 OST4 OTP PASD1 PBOV1 PBX4 PCDHB7 PCDHGA11 PCDHGA3 PDE6A PGLYRP1 PLAAT3 PLAAT4 PLCXD3 PNLDC1 PODN PPP1R2 PRRX1 PSMG4 PTGR3 RASAL3 RER1 RESP18 RGS21
RLN1 RNF224 ROPN1L RPL11 RRM1 RSAD2 RTL9 RTN4RL1 SAA4 SARAF SERINC2 SERTM1 SHISAL2A SLC16A8 SLC1A7 SLC22A11 SLC22A25 SLC25A34 SLC25A44 SLC26A11 SLC26A4 SLC38A3 SLC5A1 SLC5A4 SLC6A13
SLC9A1 SLFN12L SMIM38 SMPD1 SOX18 SP6 SPACDR SPAG6 SPATC1 SPNS2 SRGAP1 SSC4D STAP1 STC2 STMN4 SULF2 SULT2A1 SYT5 TBX19 TBX20 TGM6 TM2D3 TMEM107 TMEM215 TMEM255B
TMEM71 TMEM86A TMEM89 TMPRSS7 TMX2 TNNI1 TNNI3 TOX4 TPTE TRADD TRIM6 TRPV3 TRPV5 TSR3 TTC24 TUBA4B UBA52 UNC45B VCX3A VSNL1 VSTM1 VWA5B2 VWA7 VXN WDFY4
WDR97 WNT9B ZBED6 ZBTB7B ZCCHC12 ZNF726 ZNF98
